plagl2 17983586 small intestine lof mouse gpl1261 gds3010
Mus musculus, Enrichr library TF-LOF Expression from GEO

Study: GDS3010
Set type: genes differentially expressed after knockdown, knockout, mutation or overexpression of the named gene
Resource: http://www.ncbi.nlm.nih.gov/geo/

Up-regulated or higher (1920):
1110004M10Rik, 1110046J04Rik, 1422426_AT, 1440304_AT, 1500009L16Rik, 1700014B07Rik, 1700123O20Rik, 1700128E19Rik, 1810019D21Rik, 1810019N24Rik, 2310015D24Rik, 2810459M11Rik, 2900092D14Rik, 4633401B06Rik, 4930413G21Rik, 4930423K06Rik, 4930444F02Rik, 4930544M13Rik, 4930595D18Rik, 4931414P19Rik, 4933413C19Rik, 4933425M03Rik, 4933435G04Rik, 4933440J02Rik, 5031439G07Rik,
5730409N24Rik, 5730493B19Rik, 5830445D09Rik, 6030422H21Rik, 6230424C14Rik, 6720454L07Rik, 9130022E09, 9330112F22Rik, 9930012K11Rik, A230070E04Rik, A430005L14Rik, A430033K04Rik, A630012P03Rik, A730089K16Rik, A930004D18Rik, AA177898, AA407782, Aar2, Abcb11, Abcd3, Abcd4, Abhd12, Abhd13, Abhd17a, Abhd18,
Abtb2, Acaa1a, Acaa1b, Acaa2, Acat1, Acat3, Acd, Acer3, Aco1, Acot2, Acot3, Acot6, Acot8, Acox2, Acox3, Acsl1, Acsl3, Acvr1c, Acy1, Acyp1, Adam9, Adgre1, Adh1, Adh4, Adh7,
Adi1, Adissp, Adk, Adora2a, ADSS, Afm, Afmid, Afp, Aga, Agfg1, Agfg2, Agmat, Agpat3, Agr2, Agrn, Ahcy, Ahcyl1, Ahdc1, Ahnak, AI195470, AI317395, AI413582, AI450357, AI464131, AI465422,
AI481875, AI593288, AI597468, AI646399, Aif1l, Aifm3, AK010542, AK017297, Ak3, Ak4, Akap19, Akr1b7, Akr1c14, Akt1, Alas1, Aldh18a1, Aldh1a1, Aldh2, Aldh3a2, Aldh7a1, Aldh9a1, Alg2, Alpk3, Als2cl, Amhr2,
Amn, Anapc11, Anapc16, Angptl4, Ank3, Ankrd17, Ankrd29, Ankrd54, Ankub1, Ano6, Anpep, Antxr2, Anxa2, Ap1ar, Ap1g2, Ap1m1, Ap1m2, Ap3m1, Ap3m2, Ap3s2, Ap5z1, Apcs, Aph1b, Api5, Apip,
Apoa2, Apoc1, Apom, Apoo, Aqp1, Aqp11, Areg, Por, Arg2, Arhgap1, Arhgap21, Arhgap22, Arhgap36, Arhgap4, Arhgap42, Arhgef39, Arid3a, Arl1, Arl3, Arl4a, Arl5a, Arl8b, Armc8, Armc9, Arpc1b,
Arpc5, Arrb1, Arrdc4, Arsk, Art2a, As3mt, Asah1, Asap2, Asb8, Asl, Asnsd1, Aspg, Ass1, Asxl2, Atf1, Atf5, Atg10, Atg3, Atp11a, Atp13a3, Atp5f1a, Atp5mc1, Atp5me, Atp5mj, Atp6v0a1,
Atp6v0a2, Atp6v0b, Atp6v0c, Atp6v0d1, Atp6v1a, Atp6v1b2, Atp6v1c1, Atp6v1d, Atp6v1f, Atp6v1g1, Atp6v1h, Atp7b, Atp8b1, Atrn, Atxn10, Atxn2, Atxn7l3b, AU067772, AV016279, AV205055, AV228877, AV242843, AV252220, AV340255, AV341509,
AV375160, AW060274, AW122454, AW125210, AW546034, Axin2, Azin1, B3gnt7, B4galnt2, B4galt6, Baalc, Babam2, Bach1, Bag1, Bag3, Bax, Baz1b, BB098429, BB115446, BB161337, BB167055, BB211820, BB294853, BB304164, BB315069,
BB377085, BB441213, BB505010, BB521954, BB523900, BB525809, BB535108, BB538816, BB553796, BB629079, BB629216, BB771206, Bbx, BC005537, BC018242, Bcar1, Bche, Bcl2l15, Bcl2l2, Bco2, Bdh1, BE136285, BE634235, BE946046, BE946220,
Bend5, Bex3, Bex4, BF020563, BF714941, BG065009, BG066123, BG066227, BG067121, BG067939, BG068986, BG069349, BG069405, BG069607, BG072185, BG074623, BG075117, Bglap2, Bid, Bin1, Bltp2, Bltp3b, Blvrb, BM119192, BM119433,
BM119756, BM197099, BM209124, BM214132, BM218851, BM940232, Bmp7, Bmpr1a, Bnip3l, Bola2, Borcs8, Bpgm, Brd2, Brd3, Bri3bp, Bsn, Btbd9, Btg1, Btn1a1, C030045M22Rik, C2, C3ar1, C4bp, C530014P21Rik, C80763,
C85403, C9orf72, Ca12, Ca4, Ca5a, Ca9, Cacul1, Cad, Calm1, Cant1, Canx, Capg, Carm1, Carmil1, Casd1, Casp1, Casp2, Castor1, Castor2, Cbr4, Ccdc141, Ccdc160, Ccdc186, Ccdc198, Ccdc22,
Ccdc28a, Ccdc6, Ccdc93, Ccl9, Ccnd2, Ccnd3, Ccng1, Ccnjl, Ccr1, Cct4, Cd164, Cd38, Cd44, Cd9, Cd93, Cdc14b, Cdc42ep2, Cdc42ep5, Cdc50a, Cdkn1b, Cdkn1c, Cdpf1, Cds1, Cds2, Cdx1,
Cdx2, Cebpa, Cebpb, Cemip2, Cenpv, Cep164, Cerk, Ces1e, Ces1f, Ces2a, Cfap144, Cfhr1, Chaf1b, Chchd10, Chd1, Chdh, Chgb, Chid1, Chm, Chml, Chmp6, Chp1, Chpt1, Chuk, Ciao2a,
Cited1, Ckb, Ckmt2, Clcc1, Clcn2, Clcn5, Clcn7, Cldn1, Cldn15, Cldn2, Cldn25, Cldn3, Cldn4, Cldn8, Clic5, Clic6, Cln3, Cln6, Cln8, Clpp, Clpx, Clstn1, Cltrn, Cmip, Cmtm8,
Cngb3, Cnn3, Cnnm3, Cnot6l, Cntd1, Cntrl, Cobll1, Col4a1, Col4a2, Col6a2, Commd4, Commd6, Commd7, Commd8, Commd9, Cop1, Coprs, Coq8a, Coro1c, Coro2a, Cox15, Cox19, Cox5a, Cox5b, Cox7a1,
Cox7a2l, Coxfa4, Cpap, Cpeb4, Cphx1, Cpm, Cpne8, Cracdl, Crbn, Creb3l2, Creld2, Crem, Crip1, Cryz, Csf1r, Csnk1a1, Csnk2a1, Cspg4, Cstb, Ctbs, Ctdspl, Cth, Ctnna1, Ctnnb1, Ctns,
Ctsa, Ctsb, Ctsd, Ctsl, Cttnbp2, Cul7, Cuta, Cutal, Cx3cl1, Cxxc5, Cyb5a, Cyb5b, Cyb5r3, Cyba, Cyld, Cpn1, Cyp2d22, Cyp2j13, Cyp2s1, Cyp2u1, Cyp2w1, Cyp3a13, Cyp4f16, Cyp4f37, Cyp4v3,
Cyp51, Cyth1, D1Ertd75e, D2Ertd48e, D630039A03Rik, Dab1, Dab2, Dab2ip, Daglb, Dapp1, Dcaf12l1, Dcpp1, Dcpp2, Dct, Dctn6, Dcun1d3, Ddah1, Ddt, Ddx59, Depdc7, Dffa, Dffb, Dgat1, Dgcr6, Dgkd,
Dgkz, Dhdds, Dhrs7b, Dhx32, Dhx36, Dip2a, Disp3, Dlg3, Dlgap1, Dll1, Dmac2l, Dmbt1, Dnaaf1, Dnaja1, Dnajb11, Dnajb13, Dnajb4, Dnajb9, Dnajc13, Dnajc19, Dnajc30, Dnajc7, Dnase1, Dock5, Dok4,
Dolk, Gpt, Dpep1, Dph3, Dpm2, Dpp4, Dpp7, Dpyd, Drc8, Dstn, Dusp14, Dusp19, Dusp28, Dynlrb1, Dynlt1a, Dynlt3, E230016M11Rik, E2f5, E2f8, E430024C06RIK, Ears2, Ebf1, Echdc1, Ect2, Edn3,
Eef2, Efnb1, Efnb2, Egfl6, Ehd1, Ehf, Eif1ad, Eif2ak1, Eif2s2, Elf1, Elmod3, Elovl1, Elovl6, Elovl7, Emc7, Emc9, Emid1, Eml4, Emp1, Enc1, Enkd1, Eno1b, Eno3, Enpep, Enpp1,
Enpp5, Entpd2, Entpd4, Epb41l5, Eppk1, Epsti1, Erc1, Erg28, Erlec1, Ero1b, Esrp1, Esrp2, Esrra, Etf1, Etfb, Etfbkmt, Etfrf1, Etl4, Etnk1, Ets2, Exoc6, Eya4, F10, Faah, Fads1,
Fads2, Fam117a, Fam13b, Fam199x, Fam20b, Fam222b, Fam3c, Fam43a, Fam50a, Fam53b, Fam91a1, Fanci, Far2, Fat1, Fbln1, Fbp1, Fbxl21, Fbxo3, Fbxw11, Fcgr2b, Fcgrt, Fdx1, Fech, Fermt3, Ferry3,
Fes, Fgf1, Fgfrl1, Fggy, Fhdc1, Fhl2, Firre, Fkbp1a, Fkbp1b, Fkbp5, Flcn, Fmo5, Fnbp1l, Fndc5, Fntb, Folr1, Foxa3, Frat2, Frk, Fuca1, Fuca2, Fxyd3, Fzd5, Fzd8, G6pdx,
Gaa, Gab1, Galk1, Galk2, Galns, Galnt12, Galnt3, Gamt, Gan, Gas2l1, Gatd3a, Gba1, Gcat, Gdap2, Gdi2, Gdpd1, Gdpd5, Get3, Gga2, Ggct, Ggt6, Ghr, Ginm1, Gjb1, Gla,
Glb1, Glipr1, Glmp, Glo1, Glrx2, Glud1, Gm10128, Gm1123, Gm13446, Gm15821, GM19420, GM20265, Gm3893, Gm8096, Gm8154, Gm8615, Gmcl1, Gmds, Gmppb, Gnb5, Gne, Gnpda1, Gns, Golga3, Gosr1,
Gp1bb, Gpbp1, Gpc3, Gpcpd1, Gpd1l, Gpi1, Gpn3, Gpr137b, Gpr137b-ps, Gpr50, Gpr62, Gpsm2, Gpx2, Gpx3, Gramd4, Gria4, Grk6, Grn, Grpel2, Grtp1, Gsdme, Gsk3a, Gss, Gsta13, Gsta2,
Gstk1, Gstm1, Gstm2, Gstm3, Gstm7, Gstp1, Gtf2h1, Gtf3c1, Guca2a, Gucy2c, Gusb, Gsr, Gvin5, Gyg1, H19, H1f0, H2ax, H3f3b, H6pd, Hao2, Hapln1, Hapstr2, Hax1, Hbs1l, Hdhd3,
Hdlbp, Hebp1, Hectd4, Helb, Herc3, Hes6, Hexa, Hexb, Hgsnat, Hid1, Hif1an, Hif3a, Higd1a, Hint1, Hint2, Hint3, Hip1r, Hjurp, Hk1, Hmgcl, Hmgcs2, Hmox1, Hnrnpab, Homer2, Hpcal1,
Hpdl, Hpgd, Hpgds, Hpn, Hprt1, Hps4, Hpse, Hs2st1, Hsbp1, Hscb, Hsd17b11, Hsd17b12, Hsd17b8, Hsdl2, Hsp90b1, Hspa4l, Htr1d, Hyal5, Hykk, Iah1, Id2, Idh1, Ier5, Ifi30, Ifngr1,
Igf2, Igf2os, Igf2r, Igip, Igsf9, Ihh, Il10rb, Il13ra1, Il17rc, Il1a, Il33, Immp2l, Impa1, Inf2, Inhca, Inpp1, Ints12, Ip6k1, Iqgap2, Iqgap3, Irak3, Irf2bpl, Irf3, Irf6, Irs2,
Isca1, Isg20l2, Itfg2, Itga3, Itga6, Itgav, Itgb6, Itih5, Itsn2, Iyd, Jakmip1, Jpt1, Jtb, Kat2a, Katnb1, Katnip, Kazn, Kbtbd7, Kcne3, Kcnh3, Kcnk13, Kctd10, Kctd14, Kdf1, Kdm6b,
Kdm7a, Kdsr, Kif12, Kif13a, Kif13b, Kif2a, Kifbp, Kitl, Klf10, Klf3, Klf5, Klhdc3, Klhl24, Kmt2a, Kmt2c, Krt18, Krt19, Krt20, Krt8, Ksr1, L13839, L1cam, Lacc1, Lactb2, Lamc3,
Lamp2, Lamtor1, Lamtor4, Lamtor5, Laptm4b, Larp1b, Larp4, Lasp1, Lbh, Lclat1, Ldah, Ldb2, Ldlr, Lect2, Leng1, Leprotl1, Lgals2, Lgmn, Lhpp, Limk2, Lipo1, Lman1, Lman2, Lmcd1, Lmln,
Lmna, Lnpep, LOC100045796, LOC100047123, LOC100047957, Lpp, Lrat, Lrch1, Lrig1, Lrig3, Lrmda, Lrp1, Lrp8, Lrrc28, Lrrc39, Lrrc4, Lrrc47, Lrrc57, Lrrc66, Lrrc75a, Lrrc8e, Lrrn1, Lsm2, Lss, Lta4h,
Ltap1, Ltc4s, Luc7l, Ly96, Lyar, Lypd6b, Lyplal1, Lztr1, Lzts3, Mab21l4, Maf, Mafb, Malsu1, Mamdc4, Man2a1, Man2b1, Maob, Map1lc3b, Map3k8, Map3k9, Map7, Mapk13, Mapk6, Mapk9, Mapkapk3,
Mapre2, MARC2, Marchf5, Mark1, Matn4, Mavs, Mbd2, Mboat1, Mboat2, Mcmbp, Mcoln1, Mcoln2, Mcoln3, Mdh1, Mdh2, Mdp1, Me2, Med1, Med13, Med20, Med30, Mef2d, Meltf, Mep1a, Mesp2,
Metap1, Mettl21a, Mex3c, Mfge8, Mfn2, Mfsd1, Mfsd11, Mfsd12, Mfsd6, Mgat4a, Mgat4c, Mgst1, Mgst2, Mgst3, Mical1, Micall1, Micu3, Mid1ip1, Miga2, Mindy1, Mindy2, Mink1, Mipol1, Mir142, Mirg,
Mkrn1, Mlf2, Mmgt2, Mmp15, Mob3b, Mocos, Morf4l2, Mospd1, Mospd2, Mov10, Mphosph9, Mpi, Mpv17, Mreg, Mroh1, Mrpl15, Mrpl23, Mrpl28, Mrpl38, Mrps11, Mrps15, Mms19, Msantd4, Mta3, Mtarc1,
Psap, Mtf2, Mtfr1, Mthfr, Mtmr4, Mtmr6, Mtmr7, Mtx1, Mucl1, Mvd, Myadm, Myb, Myh7, Myh7b, Myh9, Myo10, Myo18a, Myo1a, Myo5c, Myo7a, Myt1l, Myzap, N4bp2, N4bp2l1, Naa30,
Naa35, Nab2, Nabp1, Nabp2, Nadk, Naga, Nanp, Napa, Napb, Napg, Nars1, Natd1, Naxe, Ncapd3, Ncbp2as2, Nck2, Ncoa7, Ndel1, Ndrg2, Ndst1, Ndufb8, Ndufb9, Ndufc2, Ndufs1, Ndufs3,
Ndufs8, Ndufv3, Nek3, Nek6, Nenf, Neo1, Net1, Neu1, Nfe2l2, Nfkbia, Nfs1, Nfyb, Nherf2, Nhlrc3, Ninj1, Nipa2, Nipsnap1, Nipsnap3b, Nit2, Nlk, Nme6, Nmnat3, Nnt, Myc, Nol4l,
Nop16, Nox4, Npb, Npc2, Npl, Nppb, Nptn, Nqo1, Nr0b2, Nr1d2, Nr1h3, Nr1h4, Nr2c2ap, Nr2e3, Nr2f2, Nradd, Nrarp, Nras, Nrn1, Nsmce4a, Nsun2, Nsun3, Nsun4, Ntf5, Ntm,
Ntn4, Ntrk3, Nudt2, Nudt22, Numa1, Nup58, Nus1, Odf2, Oga, Ogfod3, Ogt, Olfm1, Oprl1, Orai1, Ormdl1, Ormdl2, Osbpl1a, Osgepl1, Ostm1, Oxct1, P2rx4, P2ry1, P2ry6, P4ha1, Pa2g4,
Pacc1, Padi4, Pafah1b1, Pafah1b2, Pafah1b3, Pafah2, Pak3, Pals2, Panx1, Pag1, Papss1, Papss2, Paqr8, Paqr9, Parp6, Pawr, Pbxip1, Pcca, Pcdh9, Pcmtd2, Pdc, Pdcl3, Pde4dip, Pde5a, Pde7a,
Pde8a, Pdgfrb, Pdha1, Pdia3, Pdia4, Pdk1, Pdk3, Pdk4, Pdlim5, Pdp2, Pdss1, Pdxk, Pdzd2, Pdzk1ip1, Pebp1, Pecr, Peds1, Peli1, Pepd, Per2, Pex11a, Pex14, Pex2, Pex3, Pfkl,
Pfkp, Pgam1, Pgd, Pgghg, Pgls, Pgp, Pgpep1, Phf5a, Phgdh, Phgr1, Phlda1, Phpt1, Pi4k2a, Pias2, Pias4, Pid1, Pik3cd, Pik3r1, Pim2, Pinx1, Pip4k2a, Pip4p1, Pip5k1a, Pipox, Pitpnm1, Pkig,
Pklr, Pkm, Pak1, Pkp2, Pla2g12a, Pla2g7, Plaat3, Plagl1, Plagl2, Plcd1, Pld1, Plekhf2, Plekhg3, Plekhg5, Plekhh3, Plgrkt, Plin2, Pllp, Plpp1, Plscr1, Pm20d1, Pmpcb, Pnpla6, Pnpla7, Pnpla8,
Pnpo, Pnrc2, Podxl, Pofut1, Polb, Poldip3, Pole, Polr1a, Polr2e, Polr2f, Polr2g, Porcn, Ppa1, Ppara, Pparg, Ppfia4, Ppfibp1, Ppif, Ppil2, Ppm1l, Ppp1cc, Ppp1r12a, Ppp1r21, Ppp2cb, Ppp2r5c,
Ppp2r5d, Prdm1, Prdm16, Prdx1, Prelid2, Prkaa1, Prkar1a, Prkg2, Prkrip1, Prlr, Prodh, Prodh2, Proz, Prpf38a, Prpf6, Prpsap1, Prr18, Prr5, Prr5l, Prrx1, Prss30, Prss53, Prss8, Prune1, Prxl2b,
Psen1, Psma2, Psmd10, Psmd13, Psph, Ptbp3, Ptdss2, Ptgr1, Ptgr2, Ptk6, Ptpa, Ptpn1, Ptpn12, Ptpn21, Ptpn4, Pum2, Pum3, Pwwp2b, Pxmp4, Pxn, Pycr3, Pyroxd2, Pyy, Qdpr, Qprt,
Qtrt2, Rab11a, Rab11fip5, Rab14, Rab15, Rab33b, Rab3d, Rab3il1, Rab6a, Rab7, Rab8a, Rab8b, Rab9, Rabac1, Rabep2, Rabl6, Raf1, Ralb, Ralgps1, Ramp1, Rangrf, Rap1a, Rap1b, Rap1gap2, Rasa2,
Rasal1, Rasef, Rasgef1b, Rasgrf2, Rassf6, Rbck1, Rbm15b, Rbm19, Rbm39, Rbm5, Rcan1, Rcor1, Rdh14, Rdh5, Rdh7, Reep1, Rell1, Renbp, Reno1, Resf1, Retreg2, Retsat, Rev1, Rflnb, Rfng,
Rgl1, Rgs3, Rhbdd1, Rhd, Rhob, Rhobtb1, Rhof, Rhog, Rhou, Rhpn2, Ric8a, Rilpl2, Rims4, Riok3, Ripk4, Ripply3, Rmdn2, Rnase4, Rnaseh2b, Rnasek, Rnf10, Rnf11, Rnf139, Rnf14, Rnf144b,
Rnf208, Rnf217, Snurf, Rnft1, Rnls, Ros1, Rph3al, Rpl36, Rpn1, Rprd2, Rps10, Rps11, Rragc, Rrp1, Rtraf, Rusc1, Rybp, Ryr1, S100a1, S100g, Sac3d1, Sack1e, Sack1f, Sapcd2, Sars1,
Satb1, Saxo4, Sbf1, Scamp1, Scamp5, Scd2, Scin, Scly, Scml4, Scpep1, Sct, Sdcbp, Sdccag8, Sdf2l1, Sdha, Sdhaf2, Sdhaf4, Sdr16c5, Sebox, Sec22a, Sec63, Sel1l, Selenok, Selenoo, Selenot,
Sema5a, Senp2, Senp7, Septin5, Septin9, Serinc3, Setd6, Setd7, Aig1, Sf3b6, Sfrp5, Sfxn1, Sgk3, Sgpl1, Sh2d4a, Sh3bgrl3, Sh3tc2, Shisa2, Shisa5, Shmt2, Sigirr, Sin3b, Slc15a2, Slc16a12, Slc16a3,
Slc16a5, Slc16a6, Slc16a9, Slc17a5, Slc18a1, Slc18b1, Slc1a1, Slc20a1, Slc20a2, Slc23a1, Slc23a2, Slc25a13, Slc25a24, Slc25a37, Slc25a42, Slc25a44, Slc25a47, Slc26a1, Slc27a2, Slc28a2b, Slc28a3, Slc29a1, Slc2a5, Slc2a9, Slc30a2,
Slc34a3, Slc35a5, Slc35e2, Slc35f6, Slc37a4, Slc38a1, Slc38a3, Slc38a6, Slc38a7, Slc39a11, Slc39a5, Slc39a8, Slc41a2, Slc43a2, Slc43a3, Slc44a1, Slc44a4, Slc46a3, Slc4a2, Slc4a4, Slc4a7, Slc5a11, Slc5a3, Slc5a4a, Slc5a4b,
Slc5a6, Slc60a2-ps1, Slc66a1, Slc6a19os, Slc7a4, Slc7a9, Slmap, Smad1, Smad3, Smad4, Smad6, Smap2, Smco4, Smim1, Smim10l1, Smim20, Smim30, Smim8, Smpd3, Smr2, Snai3, Snap23, Snapin, Snd1, Snhg8,
Snrnp27, Snrpb2, Snx1, Snx15, Snx16, Snx2, Snx3, Snx4, Snx5, Snx8, Snx9, Soat1, Acat2, Socs2, Socs3, Sod1, Sorbs1, Xdh, Sort1, Sox6, Sox8, Spata19, Spata2, Spata6l, Spcs2,
Specc1l, Speer4cos, Speg, Spg21, Sphk1, Spink1, Spink4, Spns1, Spred2, Spsb4, Sptlc2, Sptssb, Src, Srcin1, Srd5a1, Srfbp1, Ssbp3, Ssr3, St3gal1, St3gal3, St3gal5, Stard10, Stard5, Stat2, Steap2,
Steep1, Stk17b, Stk38l, Stk4, Stom, Stra6l, Strbp, Strn, Stt3a, Stt3b, Stx1b, Stx3, Stx7, Styk1, Suclg1, Suds3, Sulf2, Sult2b1, Sumo3, Supt6, Susd1, Svip, Syce2, Sycp3, Syde2,
Syne2, Syne4, Synj1, Synm, Sypl1, Szt2, Taf6l, Tango2, Tasp1, Tbc1d1, Tbc1d10a, Tbc1d10b, Tbc1d12, Tbc1d13, Tbc1d14, Tbc1d15, Tbc1d23, Tbc1d31, Tbca, Tbcel, Tbkbp1, Tbl1xr1, Tc2n, Tceal8, Tceal9,
Tcf7l2, Tcirg1, Tcn2, Tcof1, Tctn3, Tdg, Tdp2, Tdrd3, Tdrd7, Tdrkh, Tdrp, Tert, Tesk2, Tex264, Tfeb, Tfec, Tfpi, Tfrc, Tgfbi, Tgm2, Thg1l, Thnsl2, Thra, Tiparp, Tkt,
Tle2, Tle4, Tlr5, Tm2d1, Tm2d2, Tm4sf5, Tm7sf2, Tm9sf3, Tm9sf4, Tmcc3, Tmco4, Tmed7, Tmem106a, Tmem106b, Tmem106c, Tmem126a, Tmem144, Tmem161b, Tmem164, Tmem181c-ps, Tmem183a, Tmem184a, Tmem184c, Tmem19, Tmem191,
Tmem192, Tmem204, Tmem208, Tmem230, Tmem238l, Tmem252, Tmem254, Tmem256, Tmem268, Tmem33, Tmem38b, Tmem43, Tmem51, Tmem64, Tmem86a, Tmem9, Tmem97, Tmem98, Tmie, Tmigd1, Tmod3, Tmpo, Tmppe, Tmsb4x, Tmt1a2,
Tmx1, Tmx2, Tnfaip8l1, Tnfrsf11a, Tnk2, Tns3, Tom1, Tom1l2, Top1mt, Tor1aip2, Lcp1, Tpcn1, Tpgs1, Tpm1, Tpm4, Tpp1, Tpra1, Tprg1, Traf1, Trak1, Trappc1, Trappc2, Trappc2l, Trgv4, Trim14,
Trim26, Trim33, Trim40, Trim63, Trip11, Tro, Trp53inp1, Tsc1, Tsc22d1, Tsc22d2, Tsfm, Tspan3, Tspan5, Tspan7, Tspan8, Ttc19, Ttc32, Ttc36, Ttc4, Ttpal, Ttr, Ttyh3, Tubgcp3, Tubgcp5, Txlng,
Txndc17, Txnl1, Txnrd1, Uaca, Uap1l1, Uba3, Ubald2, Ube2e2, Ube2g2, Ube4a, Ublcp1, Ubn1, Ubox5, Ubp1, Ubqln2, Ubr5, Uchl4, Uck2, Ucp2, Ufc1, Ufsp2, Ugt2a3, Ugt2b34, Ugt2b5, Unc119,
Upb1, Upk1b, Upk3b, Uprt, Uqcr10, Uqcrb, Urah, Urgcp, Urod, Usp10, Usp2, Utp14a, Uvrag, Vars1, Vav3, Vbp1, Vcf1, Vcl, Vdr, Vegfb, Vgll3, Vipas39, Vkorc1, Vldlr, Vma12,
Vopp1, Vps26a, Vps26b, Vps26c, Vps29, Vps33a, Vps35, Vps35l, Vps37b, Vps50, Vps53, Vsir, Vstm5, Wasf2, Washc2, Washc4, Washc5, Wdfy3, Wdr13, Wdr46, Wdr7, Wdr81, Wdr91, Wfdc1, Wfs1,
Wipf1, Wwc2, Wwp2, Xab2, Xbp1, Xpc, Xpo7, Xpr1, Xrcc3, Xrcc4, Yars1, Ybx3, Yes1, Yif1b, Yod1, Ythdf2, Ythdf3, Zbtb5, Zbtb8os, Zdhhc13, Zdhhc2, Zdhhc24, Zdhhc9, Zfand5, Zfhx4,
Zfp35, Zfp467, Zfp53, Zfp568, Zfp64, Zfp687, Zfp692, Zfp738, Zfp784, Zfp809, Zfp944, Zfp946, Zfyve21, Zfyve26, Zgpat, Zmat5, Zmynd11, Zmynd8, Zyx
